Organism: Homo sapiens
Source: Enrichr library Diabetes Perturbations GEO 2022
Set type: genes differentially expressed in disease samples or models against controls
Resource: https://appyters.maayanlab.cloud/#/Gene_Expression_T2D_Signatures

Down-regulated or lower (160):
ABHD12B, ADAMTS17, ADAMTS3, ADAMTS9, ADARB1, ADGRL2, ANKRD34C, ANKRD7, ARHGEF37, ARID5B, ATXN1, BCL10, C4B, CABLES1, CCDC141, CCDC180, CD53, CHD7, CHRM2, CHRNA4, CIART, CIT, CKS2, CLIC5, CLIP3,
CLMN, CNKSR3, CPNE4, CTIF, CXCL2, CYP17A1, DAPP1, DENND4A, DNAH3, DPYSL2, DUSP6, EMILIN2, ENDOU, EPHA7, ETV1, EXPH5, F2RL2, FATE1, FBXW8, FEM1C, FREM3, FRRS1, FZD8, GABRA4, GABRD,
GINS3, GPR143, GRID2IP, GRIN2A, GRM1, GYS1, HMCN1, HOXC8, HSD11B1, IBA57, ILDR2, IYD, JUP, KATNAL1, KCNJ12, KCNS2, KRT12, LCE6A, LEF1, LGR4, LHX9, LOX, M1AP, MAP3K13, MCF2,
MECP2, MEF2A, MEX3B, MINPP1, MYO18B, MYO5C, NCDN, NDP, NECAB1, NELL2, NEURL1B, NME2, NRN1, NT5C1A, NTNG1, OGFRL1, OPN3, OPRK1, OSBPL3, PALM, PCDHB5, PDCD7, PDP1, PER1, PKD2L2,
PLEKHG1, POU5F2, PP2D1, PPP1R3A, PPP2R3C, PPP4R2, PRKCD, PRKCH, PRKG2, PRRG3, PTPN1, PTPN3, PTPN4, RAB37, RAMP3, RASD1, RASGEF1B, RASGRP1, RAVER2, RBPJ, RNF125, RNF152, RORA, RPS6KA3, RTN4RL1,
SESTD1, SGCZ, SH3BGRL2, SH3TC1, SHC3, SHC4, SHOX2, SLC17A7, SLC25A37, SLC7A11, SLC7A8, SLITRK6, SMPX, SSH2, ST6GAL2, STARD8, STIL, STK17B, STUM, SYNPO2, SYT7, TANC1, TCF7L2, TEKTL1, TGM6,
TMEM41A, TNNT1, TRPC3, TUBAL3, UBIAD1, VAV3, WNT3, ZBTB26, ZIC1, ZIC2

Gene set: GSE127056 FatDiet4wks Mm Chip Hypothalamus
Study: GSE127056
